# K562 EED226 10NM 24H

Organism: Homo sapiens
Source: Enrichr library Sciplex Drug Perturbation Signatures 2025
Set type: genes differentially expressed after treatment with a drug or compound
Resource: https://jaspar.elixir.no/

Up-regulated or higher (499):
CBL, CHFR, PITPNA, NUP62, RALGAPA2, UBE2E3, RPLP1, ZC3H18, PIGL, TEX2, GABPB2, SLC38A5, RBM39, BSG, FOXP1, ATP11B, RNF38, TBCD, GDA, PIK3CB, ACVR2B, AGPAT3, TRAPPC13, HDAC6, RBMX,
EPB41L2, SRPK2, SMARCA5, DNMT1, PHKB, ABI1, SSH2, DGLUCY, DLG5, HYOU1, TLN1, BDP1, ABCB8, MAP3K2, RORA, BRINP3, PKIB, ZDHHC14, RAB28, CAB39, ZC3H13, MFSD2B, COMMD1, PPP2R5C, DNAJC24,
AGAP1, RAB33B, CMIP, LSR, ACD, SPC25, AHI1, ANKFY1, EMC7, PRKCI, HOOK3, YIF1B, DDX6, PPP4R1, SCLT1, MYO9B, TIMP1, GALNT5, ARHGEF2, PARD3, MAN1A1, SMURF2, TOP6BL, RYR1, DDIT4,
SLMAP, AFG1L, CHPT1, ITPR1, TUT7, HBG1, RCSD1, NUP214, ANXA2, VOPP1, ATP6V0A2, RPS21, CKAP5, CCND3, FBXL20, RPL14, TOP2A, NAP1L1, MCTS1, ANAPC16, PUS7, FN1, KIAA0232, DBF4B, SSR4,
ABCC1, RBFOX2, PLEC, NCAM2, CHST11, STAU2, ZNF586, FNDC3B, ZKSCAN1, PSME3IP1, FAU, AFG2A, LATS1, THOC7, SLC2A1, SCAND3, ELAPOR2, RERE, GPR75-ASB3, NIPBL, CENPP, PSMD14, ARHGAP11B, ANK3, RPS6,
P3H1, RHOBTB3, UNK, POLR3H, MBNL2, CEP152, LMBR1, RPS11, SMARCC2, MAST4, TCF7L2, DNAJC21, EYA3, PMEPA1, CDCP1, SMIM8, HDLBP, ZNF385A, KIF14, NOL4L, EIF2AK1, EGLN3, WDR83OS, UBL4A, IKBIP,
STRN3, HOMER1, ST3GAL2, ATP2A2, TPI1, ST6GAL1, GMPS, MYO1D, CFAP161, CD59, TMEM63A, SAP130, SORCS1, DENND1A, DYM, SRBD1, SENP6, TRPS1, CEP72, TOX4, PSD3, NME6, FHIT, PARP4, NDUFS3,
ZNF846, ENO1, EPHB4, STAT3, POTEF, NCKAP1, MLLT10, HADHB, LIMK1, ZNF618, TPK1, REST, TBXA2R, STXBP5, UAP1, CFLAR, MMADHC, NBAS, LIN7A, TMEM267, DMD, SCAF8, KCNH2, PPP1R9B, ADGRL1,
TMUB1, AXIN1, DHX29, HMBS, RPS29, KIF18B, DFFA, BIRC6, NEDD4, SCAMP4, TMOD1, DYNC1LI2, TANGO6, MPHOSPH9, PIP5K1B, TRIM44, PTPN7, ABHD3, FAM13B, SLC25A37, OLA1, NEK7, AOPEP, CC2D1A, GSE1,
ITFG1, TM2D1, NKTR, SMG1, RNF19A, RNF24, GAPDH, IQGAP2, GTSF1, ATF6, CLCN7, PCNT, DARS1, UBR4, LGALS12, MYH10, ABO, TP53BP1, WSB1, VPS13D, NFATC2IP, ZNF445, AVL9, VPS13C, NUDC,
SFT2D2, HBA2, SERBP1, UBE2V2, MIB1, OXSR1, GOLGA2, SSBP3, HBZ, MTOR, SLC30A5, EPB41L5, EXOC4, IMMP2L, KIFAP3, FAM13A, LIN54, GTF2F2, ESYT2, HERC4, RPS25, NCEH1, CBX3, CPPED1, KTN1,
CBFB, HBA1, ZNF562, DNAJB14, CDC50A, CMTM8, DERL1, ATXN7L1, SEC63, CALN1, FBXO11, PABPC1, CBFA2T3, PPARGC1B, MYO6, WDR33, MRPS18B, BPTF, SPTAN1, POLA1, RPL31, PRDX5, KMT5B, TBL1XR1, ACVR1,
PFKFB4, SRRM2, RPL18A, GCC2, UBE2G2, XPO4, CDK5RAP2, LRRFIP2, FLNA, NIPAL3, CDK1, LAMP2, KLHL13, GOLIM4, CRLF3, ADAMTS6, SNAP29, RTN3, PPIP5K1, SAMD4B, ATG7, RIPK1, SMG6, MORF4L1, LNX1,
RAD18, STAT5B, CTSL, VPS72, HMBOX1, BRPF3, TMPO, PTGES3, GNB1, CCT7, FTL, NOC2L, MACROD1, KIF13A, FYB1, DDX18, CMC4, SMIM44, TM9SF4, DDB1, ATP2A3, USP8, DHDDS, HMGCS1, FAM162A,
DECR1, CASS4, UBAC1, HSPA9, TOR1AIP1, MKNK2, BLVRB, RAB3GAP1, EPS15, PDXK, XRRA1, MDH2, PRR14L, ZMYND8, UBR2, ESYT1, OXCT1, RPS6KA5, GATA1, RACK1, MKI67, DRC8, PRKCB, NUP58, CTSS,
TBC1D22B, PUM3, NUP155, RNF4, TNFRSF1B, NUDT4, TASOR, PBX1, CSMD1, ZMIZ1, ACTG1, CLNS1A, CREB3L1, DDX19A, STIL, MED15, ANO10, MAPKAPK2, VPS13B, RAP1B, EFL1, GALNT10, PI4KA, RNFT2, SREBF2,
DOCK8, SERP1, UBE2K, TFR2, NEMF, DOCK11, TFDP2, BCKDHB, OSBPL3, R3HDM2, ANTXR2, KIAA1958, GMFG, TRIM33, CENPU, TFAM, MYADM, TNPO3, ZNF451, ODF2, ZBTB35, NCOA6, YES1, CCNF, RNF213,
YWHAE, HBE1, PDIA6, SIL1, P4HA1, ZNF609, UBE2R2, TPCN1, CCDC62, MTHFD1, REPS1, HBG2, ARHGAP24, WASF2, PRIM2, PROS1, IGF2R, MCM4, ADGRV1, G3BP2, AP1M1, SERPINB9, HMGA1, MARCHF5, GMPR,
MROH1, CENPF, TNRC6A, PDLIM7, LARS1, CD2AP, TASOR2, R3HDM1, KRT8, OSBPL9, CS, UBN1, SH3D19, PPP1R15B, SLCO2B1, SLC38A1, SEL1L, KIAA0319L, DDX55, FADS2, HM13, PPCDC, FOXO3, DHX57, LTBP4,
AKAP11, EGFL7, TCERG1, ACTN1, MFSD12, USP34, EIF3I, ZNF398, PFN1, XRCC5, NCOA1, TMC6, WDFY3, CLINT1, CPED1, LMAN1, NFATC3, HMGB1, VPS13A, MUSK, ARFGEF1, FRYL, AKAP9, TET1

Down-regulated or lower (500):
CDC42SE2, LIN9, TMEM167A, TAF3, UGGT2, NIBAN1, MIA3, RSF1, XIAP, NCAPG, WDR26, RELN, HLCS, CLEC16A, RHOT1, WDFY2, USP32, DCHS2, RHEB, FLNB, CYRIB, MAP4K4, ADAM9, PRRC2C, DCUN1D4,
SEPTIN11, HSP90B1, TTC17, AP3B1, LEF1, ARIH1, GULP1, NDUFV1, TPP2, ARHGAP21, FBXO17, SLC2A3, MRPL37, NOL9, SDCCAG8, EIF4G3, RUFY2, DHX15, LIMS1, TNFAIP8, NPEPPS, CCDC93, NBEAL1, DMTF1, AGFG1,
SYAP1, TAB2, MBNL1, MAP7, RANBP9, VRK1, SETD2, POU2F1, SETX, TRAPPC9, ANKIB1, PCM1, PRR16, KIF20B, NR6A1, GLYR1, SMAP1, MRPL13, RPL11, TMEM131L, GNGT1, CDC5L, JMJD1C, COMT, USP53,
SLC39A11, FUBP1, WDR70, ATP5MC2, ERP44, MORF4L2, ZBTB11, HSP90AA1, UQCRH, FKBP5, PRKDC, TBCE, MED13L, BLTP2, ASXL1, POLR1B, MON2, MYO18B, NFAT5, SF3A3, PTPN12, CRKL, EXOC6, ARID1A, PDIA4,
KLHL22, WDR27, SORT1, TCF3, RNF169, IGF2BP1, CDC42BPA, THOC1, ELOVL5, CDK13, SOS1, PIAS1, HCFC1, PRP4K, HSPA5, ATXN2, MCM10, FAM133B, RPL28, NFIA, RAD51B, AIG1, GNA12, TGOLN2, KMT2C,
CCNL2, HELZ, RBM10, MKLN1, PPIL2, YTHDF2, PPM1D, NAMPT, SMYD3, HOMER2, HPCAL1, RBL1, TMEM245, RABGAP1L, CHKA, SELENOI, STRBP, PTPN2, CWC27, UBE2L3, CDR2, ZNF148, RBBP4, EEF1D, ZFPM2,
HEATR1, SEPTIN6, TXNRD1, PTGES2, TRIP12, OCIAD1, BCR, RPS2, RREB1, SMARCA2, GLG1, ZNF644, SFTPA2, KIF1B, ABL1, GNPDA1, ITGA5, ORC5, NUP107, PRKCSH, CHORDC1, ZNF175, USP4, UFD1, JARID2,
PHACTR4, XRCC4, CEP57, HIF1A, VPS53, AP3M1, FANCA, NDUFS4, IKZF1, SLTM, PRKCA, ACACA, IWS1, DAND5, SPAG9, CCDC57, TM9SF2, TAF2, HNRNPC, TXN2, KIF21A, UBE2E1, BZW2, FDFT1, SELENOS,
STK4, MARCHF3, SSBP2, TYW1, ZC3HAV1, VCL, INTS8, RNF216, MED4, AFF4, RNF217, ETFA, SIK3, NUP153, PPFIA1, NRF1, SESN1, CDC45, MYO16, RBM20, PDSS2, SCD, ERGIC1, GON4L, TMEM39B,
DNAJC1, IPO7, DENND4C, CSTPP1, ZFR, GPATCH8, SBNO1, NOP58, PTK2, UBE2G1, RBM15, MELK, FDPS, JAK1, NGLY1, RSBN1L, CLIP1, BMPR2, ACAP2, WDR44, BAZ2B, UBP1, TGFB1, ZCCHC7, STIM2,
LRCH3, GMEB1, TRPC4AP, PHF20, TOPBP1, AHCYL2, RSRC1, AK3, RAB27A, RAB3GAP2, STAMBP, RIOK3, RPRD1B, PHTF2, SEMA3A, NRIP1, GPBP1L1, VAPA, LYRM4, ELOC, CNKSR3, EPC1, TBC1D5, ST8SIA6, MAPK6,
HNRNPU, BBX, WAPL, MAN1A2, PUM1, PPIG, PSMG2, CNTNAP2, SINHCAF, CACUL1, CERS6, ZNF621, PDE4DIP, UTP20, LARP4, EZH2, TSLIG1, RPS19, UBE2Z, DIP2A, ZNF212, PDE4A, ANK1, SND1, YTHDF3,
UBR1, MTFR1, H2AZ2, DDHD2, SKIC3, DNAJC7, PIP4K2A, CEP295, YARS1, RPS5, AGO2, UBR3, ATAD2, RPS9, LUZP1, CUX1, NAA25, DLGAP3, CTBP2, PACS1, KHDRBS1, ATXN10, ARHGAP15, ARMH3, VKORC1L1,
LYRM7, FBXL13, PTPRJ, SLC39A10, GAB2, PTK2B, CCNY, BMP2K, CANX, NUP210, ARF4, HNRNPR, KDM5B, MRTFA, RFX7, USO1, MAST2, TCEA1, NUDT5, KIF2A, ASAP1, SNX25, TYW1B, GIGYF2, GPHN,
SRRM1, GAPVD1, RUVBL1, CEP170, HACD3, CNOT4, ZNF782, SCAF4, SENP7, PDCD11, KHDC4, RALGAPB, YEATS2, PTEN, ERCC1, SLC25A21, KCNQ5, RNF168, UBAP2, ATRN, NLN, RAB11FIP1, LIN28B, RCC2, AHNAK,
STAT5A, LPIN2, RASSF3, PDCD6IP, UPF3B, CRADD, SCMH1, ITGB1, INTS6, TFG, NCR3LG1, UBE3D, AFF1, ARHGAP12, CSPP1, ABCC4, PLCB1, MRPS25, MARK3, GPN2, CDKAL1, DNAJC5, CDK8, SQSTM1, VTA1,
SEC11A, USP15, IQGAP1, SMARCAD1, RNF138, REL, WIPF2, ANKRD13C, ZMYM1, PNPT1, AKR1A1, MDN1, DHX30, KSR1, MICU1, RBM33, CCDC18, FKBP2, CCDC6, WDR48, SFPQ, DIAPH1, KAT6B, NSD2, LARP4B,
DDX10, QRICH1, ABHD18, PGPEP1, CCDC91, VMP1, GBE1, DDX56, KAZN, TOR1AIP2, PHF12, IGF2BP2, XPO7, AK1, MFN2, SS18, VIM, NOL11, MAML2, NFXL1, NSMCE2, RNF8, TJP1, WDR37, MAP3K20,
BCAT1, STAG2, PPM1E, RAP1A, ADGRB3, NAPEPLD, ARID3A, EIF2S3, UBE4B, PSMA3, NUSAP1, PEX6, ZCCHC8, TTC27, SON, NSRP1, ATP13A3, GIPR, NUMB, SLC6A6, RNF41, NCOR1, FGF13, NF1, UCK2,
EHBP1, TMEM117, LEMD3, PSMD5, TAF1D, SPRED2, VTI1A, NR3C1, RABEPK, MEIS2, ABHD2, FAR1, ANKRD17, FNIP2, NASP, PRMT3, EMSY, ZFAND3, CCT8, CKAP2, EFTUD2, USP9X, TTC3, SEC31A, SMARCA4
